Valproic Acid-850 mg/kg in Water-Rat-Kidney-3d
Rattus norvegicus, Enrichr library DrugMatrix

Set type: genes differentially expressed in rat or human cells and tissues after a compound
Resource: https://ntp.niehs.nih.gov/drugmatrix/

Up-regulated or higher (356):
Tprkb, Sult1c2a, Slc27a2, Slc25a10, Psma1, Ttc1, Ghdc, Pebp1, Prdx2, Cd63, Kgd4, Scoc, Rps10, Hypk, Hspa8, Vps29, Pbld1, Hadhb, Gsta2, Dohh, Ovca2, LOC100910973, Rab21, Stmp1, Slco1a1,
Slc2a5, Capn15, Mrpl53, Glb1, Rhoc, Plaat3, Gnpnat1, Atp6v1f, Mrpl9, Atp5f1a, Cib1, Mrps14, Ermp1, Atp6v1h, Fmnl2, Idh3g, Hoga1, Gadd45gip1, Tmem205, Pcmtd2, Nubp1, G0s2, Ncbp1, Tatdn2, Rpsa,
Nat8f3, Pklr, Grpel1, Pold4, Mdh2, Pdcd6ip, Abhd14b, Cpped1, Rps17, Pgrmc1, Katnbl1, Pck1, Tmem147, Pef1, Folr1, Pdcd6, Gstp1, Mapre1, RGD1564906, Cela1, Pcbp1, Tsen34, Npc2, Rida, C5h1orf210,
Mrps25, Ethe1, Csrp1, Araf, Ctsh, Fbp1, Ppp1r36, Cox14, Clta, Zfyve21, Pop5, Zfp746, Mrpl50, Alg14, Cyb5a, Calml4, Ppp1ca, Rpl13a, Mrps28, Exosc4, Usp2, Gnmt, Lamtor2, Spred2, Rnf181,
Ccni, Chpt1, Decr1, Map2k5, Hpn, Snn, Atp1a3, Mrpl41, Lactb2, Dnaja2, Rbp1, Slc22a1, Cdk5, Inmt, Ube2b, Pfdn1, Dnpep, Suclg1, Cpq, Cisd1, Aqp7, Stard10, Rab11a, Gchfr, Psmb10,
Psme1, Nptxr, Acaa2, Sub1, Bdh2, Sfr1, Luc7l2, Ndufa3, Ldhb, Skic8, Mrpl32, Isoc2b, Dpp7, Lamtor1, Iah1, Atp5mc1, Bri3, Rpl39, Tollip, Atp5mc2, Rps11, Kifc1, Mrps23, Nudt7, Arpc1a,
Rps5, Ppa1, Bambi, Ciao2a, Tmem256, Nop10, LOC103690178, Eif2s2, Ivd, Klc4, Cyp4a8, Tmem150a, Chd1l, Ppp2ca, Cbr4, Tpt1, Tbca, Msrb1, Taldo1, Rrp7a, Auh, Atp5f1d, Smad5, Arf5, Dpcd,
Itm2c, Selenof, Atp6v0b, Nudt14, Gclm, Khk, Rpl29, Nit2, Imp3, Mpc1, Gprc5c, Cmbl, Fuca1, Timm10, Atp5pb, Sar1b, Atp6v0e2, Ssr2, Farsb, Mcee, Aard, Pabir1, Smim14, Bsg, Ubxn6,
Sdhb, Cd74, Ldhal1, Umod, Dus1l, Galnt11, Rbm3, Ninj1, Sdf2l1, Pgap6, Trir, Eef1b2, Sft2d1, Ndfip1, Tpd52l2, Lyz2, Dstn, Cox5a, Ssna1, Timm21, Btf3, UGT1A6, Slc22a18, Upb1, Ppp1cc,
Tmbim6, Ran, Mrpl15, Tmem208, Slc6a18, Psmb4, C5h1orf174, Ndufs6, Tpm4, Prodh1, Mtch2, Hsd17b10, Agtrap, RT1-Da, Hnmt, Selenop, Med6, Pdk2, Glrx3, Sdhd, Plpbp, Thap4, Fh, Manf, Pgam1,
Fbxo22, Usp40, Rnf5, Nme4, Kdelr1, Rangrf, Psma2, Vps51, Mgp, Rnd2, Ctsd, Ndufs7, Mccc1, Psmd3, Psmb7, Fmo1, Fgl2, Ankrd37, Pick1, Bnip3l, Gatm, Pip4k2c, Amacr, Serf2, Adi1,
Gdi2, Bkgd, Hpgd, Snrpb, Ngdn, Timm17b, Rpl10, Rps20, Slc7a9, Pfdn5, Hibadh, Mcrip2, Ggh, Mrps5, Ndufa10l1, Mrps7, Tmem126a, Tmt1a, Cth, Uxt, Nipsnap1, Vamp4, Grhpr, Acadvl, Slc7a7,
Chdh, Gpx3, Psma6, Ak2, Ubl3, Prdx1, Lage3, Ldha, Cltrn, Zdhhc3, Hspe1, Dnlz, Acadl, Fcgr1a, Mat2b, Trappc6a, Higd2a, Gemin7, Park7, Rab5if, Sephs2, Timm23, Dusp2, Cct2, Txndc15,
Tmem223, Rpl6, Tomm20, Mag, Maf1, Cops9, Prpsap2, Erlin1, Ndufv2, Bcl7c, Yipf1, Crym, Spns1, Retsat, Fmo3, Abhd14a, Kiaa1191, Ephx1, Dcxr, Mgst1, Pld2, Thnsl2, Ibsp, Rpl32, Arf4,
Mgat3, Emc3, Cstb, Kcna2, Cox7a2l, Rpl35a

Down-regulated or lower (244):
Aifm1, Lmcd1, Rbbp7, LOC100125365, Rnf7, Eif4g2, Rps8, Rpl23, Wsb2, Pccb, Arid2, Anapc5, Gc, Abhd17c, Acss2, Ckap5, H1f0, Jun, Hao2, Atp5mc3, Papss2, Mtarc2, Hmgn1, Dab2ip, Pgk1,
Tuba1b, Atp5po, Slc4a4, Epcam, Vdac2, Wdfy1, Spp2, Mrfap1, Cops4, Smpd1, Lamp1, Sostdc1, Cfl1, Fbxw5, Xpo7, Klc1, Alb, Pah, Tmed9, Klf4, Tcp1, Msl2, Jade1, Os9, Palm2akap2,
Bmal1, Rab17, Tns1, Anpep, Tspan3, Dync1li2, Gstt3, Use1, LOC690109, Copb2, Prph, Agrn, Cdh1, Acox1, Eif5b-ps1, Atp1b1, Gbe1, Akap17a, Rpl10a, Cx3cl1, Stat3, Sult1e1, Ifrd1, Btg2, Ankrd13c,
Zfp36l1, Sumo3, Irf2bpl, Ndel1, Apoc1, Fgf9, Cdipt, Akr7a3, Cdv3l1, Adamts1, Glod5, Osgin1, Cisd3, Ppp1r1a, Eln, Glul, Hrg, Mpp1, Csde1, Kank1, Irak1, Tfrc, Trak1, Sft2d2, Plcg1,
Kctd6, Sparc, Pyroxd2, Tmem50a, Rbm8a, Atp5f1c, Apcs, Phb2, Zfp36, Tgm2, Uty, Thada, Akr1a1, Psat1, Flna, Immt, Nfib, Dusp3, Uqcrh, Hp, Vdac3, Fxyd2, Wbp2, Txnip, Cyp2e1,
Atp5mf, Pkig, Atp6ap2, Stt3b, Eps8, Sptbn1, Pacc1, Gars1, Ostf1, Psph, Pcolce, Klf6, Laptm4b, Rbm39, Emc10, Osbpl9, Plpp3, Tmem51, Tceal9, Rps6, Ncoa1, Mif, Rps15, St3gal6, Cycs,
RGD1561181, Alas2, Pnrc1, Tff3, Cox19, Nme3, Egf, Ccdc47, Nnt, Cnn3, Son, Zfp36l2, Samm50, Fahd2a, Eif5, Bex3, Fos, Hnrnpm, Tsc22d1, Trim35, Vim, Tgoln2, Dek, Coa5, Stmn1,
Pts, Dst, Rnaset2, Slc38a2, Furin, Txn1, Nsmaf, Ndrg1, Atp6v1a, Rnpep, Slc3a1, Cr1l, Calb1, Sertad2, Fat1, Sod2, Wls, Igfbp5, Arl2bp, G6pc1, Gucy1b2, Ccn2, Prodh2, Dlc1, Maf,
Klf9, Myh9, Rab6a, Abcc4, Pttg1ip, Enpep, Atrnl1, Defb1, Sdcbp, Cxxc5, Ndufa5, Etnk1, Ctsl, Sypl1, Commd8, Ren, Fam120a, Krt7, Zeb1, Diaph1, Fbln5, Ppfibp1, Hmgn3, Manba, Depp1,
Ip6k1, Fth1, Wdr13, Rhcg, Slc25a30, Serpina3c, Pnpla2, Atf3, Nrep, C13h1orf115, LOC302085, Sert1, Vegfa, Nid2, Serbp1, Secisbp2l, Hsbp1, Ap2m1, Mrpl28
